Organism: Homo sapiens
Source: CM4AI KOLF21J CRISPRi Gene Perturbation Atlas, Harmonizome

Up-regulated genes (220):
ACR, AMER3, ANKRD20A1, ANXA1, ANXA10, AREG, ARRDC5, ASB5, ASCL5, BAG2, BIRC7, BPIFC, BTBD16, C2CD4A, CABP7, CACNA1B, CDH5, CDIPT, CEP295NL, CFAP20, CFC1, CGA, CGB3, CLCNKB, CLEC1A,
CLN3, CMTM5, CNPY4, COL20A1, COMMD7, COX6A2, COX7A2, CRYBB3, CSF2RB, CSNK2A3, CTSF, CTSW, CYP4Z1, DEFB135, DMRTB1, DNAI2, DNMT1, DUOX2, DUSP23, DYNC1I1, EIF2S3B, EPHA4, ERVV-1, ETHE1, EVI2B,
EVPLL, EZHIP, FABP12, FAIM2, FAM153A, FFAR4, FGF21, FGF9, FGFBP2, FNDC1, FOLR1, FZD1, FZD2, GABARAPL2, GARIN1A, GARIN6, GDF9, GGT5, GH2, GLOD5, GLRB, GMFG, GNAO1, GPD1, GPR137B,
GPX1, GREM1, GRHL2, GRIFIN, GUCY1B1, H2BC11, HMX3, HOPX, HSPB2, ICAM4, IGFL3, IKBKG, IL7R, INHBC, INPPL1, IQCF1, KCNE2, KCNJ4, KIAA2012, KLK12, LBH, LCN10, LDHC, LHX3, LOC114841035,
LRRC15, LRRC74B, LYL1, LYRM4, MAGEA2, MALRD1, MMP20, MOGAT3, MROH5, MRPL18, MRPL21, MS4A5, MSANTD1, MSMP, MSTO1, MYH6, MYO1F, NACA2, NDUFA10, NDUFAB1, NDUFB4, NECTIN4, NKX6-1, NPIPB9, NR1I3,
NR3C2, NRSN1, NUDT4, OC90, OR3A1, OR56B2, OR6F1, OSCAR, P2RX2, PAFAH1B3, PARP3, PASD1, PCDHB8, PCDHGA3, PDCD6, PDF, PEBP1, PFDN5, PGA3, PGAM4, PIM1, PIWIL3, PLIN1, POM121L2, PPM1K,
PPP2R1A, PRB1, PRB2, PRDM12, PRELP, PRKRA, PTGDR2, RAB6C, RAD51AP2, RAET1E, RASL10A, RGS18, RGS4, RNF133, RNF148, ROPN1B, RPL7, RPS5, RSPH10B2, SAMD5, SANBR, SCGN, SCNN1G, SDSL, SERPINB1,
SF3A1, SGCA, SHISA4, SHTN1, SLC26A1, SLC35B2, SLC51B, SLC6A19, SLC6A7, SMIM32, SMPX, SOAT2, SOX18, SPATA31H1, SPI1, SPON2, SPRR1B, SYNE3, SYS1, SYT5, TENT5D, TGM6, TIGIT, TMDD1, TMEM156,
TMEM229A, TNFSF10, TOPAZ1, TPSG1, TRAPPC2B, TREM2, TRIM29, TTC36, TUBA3E, UBE2L5, UGT1A8, UNC13C, UTS2R, WFDC6, WNT7A, ZEB2, ZNF132, ZNF215, ZNF439, ZNF831

Silenced gene: TMC6
